# Tizanidine

Organism: Homo sapiens
Source: Enrichr library LINCS L1000 Chem Pert Consensus Sigs
Set type: genes differentially expressed after treatment with a drug or compound
Resource: https://maayanlab.cloud/sigcom-lincs/#/Download

Up-regulated or higher (243):
ACOT13, ADAMDEC1, ADH1B, ADH5, ADPRM, AHSP, AKR1B1, AKR1C3, ALDH3A1, ALDOC, ALOX5, APOC1, AQP3, ARNT2, ASPH, ASS1, ATP2A3, ATP5MG, ATP6V1D, AUTS2, BANK1, BDH1, C3, CADM1, CCNB1IP1,
CCNB2, CCNE1, CCNF, CD36, CD44, CD48, CD9, CDC20, CDC25B, CDCA4, CDH1, CDK1, CDKN2C, CENPU, CENPX, CEP70, CETN2, CFD, CHGB, CHI3L1, CHMP4A, CHMP6, CKS1B, CKS2, CLC,
CLCA1, CLEC10A, CLGN, COX7B, COXFA4, CPA3, CPE, CTSC, CYB5A, DACH1, DBI, DCK, DEFA4, DEFA5, DEFA6, DHDDS, DLGAP5, DNTT, EDEM1, EFHC2, ENO2, EPHB2, ERH, F3, FABP6,
FANCI, FIS1, FOXF1, FRZB, FUCA1, FZD5, G6PD, GATA2, GCLC, GGH, GINS1, GINS2, GMFG, GNAS, GNG11, GPI, GPNMB, GPX1, GPX3, HACD1, HBD, HDC, HDDC2, HDHD5, HHEX,
HILPDA, HK2, HMBS, HMGB2, HMGB3, HMGCS1, ID1, IDI1, IGFBP2, IGFBP5, IKZF1, IMP3, ITGAE, KCNS3, KIF18B, KLRB1, L1TD1, LEF1, LGALS3, LGR5, LMO4, LRRN3, LSM2, MAD2L1, MAGEA12,
MAGEA3, MAGEA6, MAOA, MAT2B, MCM2, MCM5, MCM6, MDK, MFAP4, MMP2, MOCOS, MRTFB, MS4A3, MT1M, MTHFD1, NCF4, NDUFB1, NELL2, NETO2, NMB, NMU, NUSAP1, NXT1, OLFM4, PCLO,
PCNA, PCOLCE2, PDE3B, PDGFC, PEX11A, PFDN5, PGAM1, PGRMC2, PHYH, PID1, PIK3R3, PIP5K1B, PIR, PKIA, PKM, PLCXD1, PLOD2, PLPP3, PLXNA2, POLR2I, PPARG, PPOX, PPP3CA, PRC1, PRDX2,
PRIM1, PRKACB, PTGER4, PTTG1, RAB27A, RACGAP1, RANBP1, RBX1, REG1A, REG1B, REG3A, RNF138, RNF167, RRM2, S100A4, S100A8, S100P, SALL1, SCD, SDC2, SELENOT, SEPHS1, SERPINI1, SLC19A2, SLC1A3,
SLC37A4, SLC4A4, SLCO4A1, SMAD7, SMC1A, SNCA, SPA17, SPRY1, SST, ST18, STAM, STC1, STIMATE, STK26, SVIL, TFPI2, TGFBI, TGIF1, TIMM8B, TKT, TM7SF2, TMEM14B, TMEM158, TNFAIP8, TNFRSF11B,
TNFRSF21, TOP2A, TPSAB1, TPSB2, TRAPPC3, TRIB2, TRMT5, TSPAN4, TSPAN7, UBE2C, UFD1, UGP2, UXS1, VEGFA, VLDLR, VRK1, WASHC4, ZWINT

Down-regulated or lower (247):
ABAT, ABCA8, ABCG1, ACOT9, ACTA2, ADAM28, ADGRE5, ADGRF5, ADGRG6, AFTPH, AHNAK, AIM2, ALOX5AP, ANO1, ANXA10, AREG, ARMCX2, ASAP1, ASPN, ATP1A1, ATP6V1C1, BAD, BAG3, BCL2A1, BCL3,
BGN, BHLHE41, BIRC3, BRD2, BRD4, BST2, C5AR1, CASP2, CASP7, CAVIN2, CD93, CDH11, CDKN1A, CHST15, CLDN10, CLEC2B, CLTB, COL11A1, COL17A1, COL3A1, COL5A1, CPT1A, CRABP2, CRK, CX3CL1,
CX3CR1, CXCL2, CXCL5, CXCL8, DAPK1, DDX21, DIPK1A, DNAJA1, DNAJB1, DNAJC12, DSP, E2F2, ECPAS, EFNA1, EGR2, EGR3, EHD3, EPB41L3, EPS8L2, ESR1, FAM120A, FBP1, FCGR3B, FN1, FNBP1,
FOSB, FSTL1, FXR1, GAS1, GASK1B, GBP1, GBP2, GOLM1, GPER1, GPM6B, GPR137B, GPX7, GRN, HEATR1, HECA, HIP1, HOMER1, HSPA1A, HSPB8, IER5, IFI27, IFI44, IFI44L, IFI6, IFIT1,
IFIT3, IGFBP4, IL1RN, IL6R, INSR, ISG15, JMJD1C, KAZN, KCNN4, KCTD12, KIF5B, KLF10, KLF6, KLK10, KLK11, KRT14, KRT15, KRT17, KRT23, KRT5, KRT6A, LAMA3, LAMB3, LAMC2, LPP,
LY6D, LY96, MAGED2, MARCKS, MBNL2, MCL1, MCTP1, ME3, MGLL, MIA, MKNK2, MNT, MPDZ, MRPS16, MSX1, MTA1, MTUS1, MX2, MYBPC1, MYO6, NBR1, NFATC4, NTRK2, OAT, OBSL1,
OLFML1, OXTR, PAEP, PBX3, PDGFD, PEG3, PELI1, PI3, PIEZO2, PIP, PLLP, PLXNC1, PPA1, PPP1R16B, PRNP, PSIP1, PTHLH, PTPN2, PTTG1IP, RAB11FIP1, RALGDS, RANBP2, RASGRP3, RASSF2, RBM47,
RELB, RHOC, RRAS2, RSRP1, SACS, SAMD9, SAT1, SCGB1D2, SCGB2A2, SEC14L1, SEL1L3, SELE, SELENOP, SERINC1, SERPINA3, SERPINA5, SGCE, SH3TC1, SIRT3, SIX1, SLC1A1, SLC26A2, SLC2A5, SLC6A14, SLK,
SMAD3, SMPX, SPAG9, SPATA20, SPATS2L, SPINK1, SPINK2, SQSTM1, SRSF11, ST6GAL1, ST6GALNAC4, STAG2, SULF1, SULT1C2, SUPV3L1, SYNM, SYT17, TACSTD2, TANK, TAOK3, TERF2IP, TF, TFF2, TGFBR2, THBS2,
TLR4, TM4SF1, TMC5, TNFAIP6, TNFRSF10B, TNNI2, TPD52, TPM2, TRIM22, TSPAN8, TUBB2A, TUBB2B, UBE2H, UBR5, USP6NL, VNN1, WIPI1, XPO7, ZBTB43, ZC3H11A, ZEB1, ZNF83
